Organism: Homo sapiens
Source: Enrichr library LINCS L1000 CRISPR KO Consensus Sigs
Set type: genes differentially expressed after knockdown, knockout, mutation or overexpression of the named gene
Resource: https://maayanlab.cloud/sigcom-lincs/#/Download

Up-regulated or higher (247):
ABCC4 ABHD10 ACO1 ACSL5 AGA AKAP7 AKR7A2 AMD1 AMMECR1 ANGEL2 ANO10 ANP32E ANXA6 APLP2 APOBEC3B ASF1B ASH2L ASPM ATXN1 AURKA B4GAT1 BCHE BIRC5 BMI1 BNIP3L
BUB1 CBR4 CCNA2 CCNB2 CCNF CD2 CDC20 CDC25B CDC7 CDCA4 CENPF CEP170 CETN2 CIT COMMD8 COPS7A CPVL CRYL1 CTSH CUL4B CXCL14 CXCL6 DCK DCP2 DCXR
DDHD2 DHCR7 DHFR DHTKD1 DIRAS3 DLGAP5 DNMT3B ECI2 EFCAB11 EIF1AY ELOVL6 ENO2 ERLIN2 F8 FADS1 FADS2 FANCL FASN FBP1 FBXO5 FBXW2 FCGR3B FEN1 FGFR3 FLOT2
FOXM1 FUCA1 FXYD2 GALNT10 GANAB GCA GEMIN2 GLDC GNAS GSTA4 GZMK HADH HAL HBB HLA-DOB HLTF HMGB3 HMMR HOPX HPF1 HS2ST1 HS3ST1 HSDL2 ICMT IGFBP1
IGFBP4 IGFBP5 IMPA2 INPP5F INSIG1 ITGB3BP KANK2 KCNJ15 KCNJ16 KDM5D KIF15 KIF18B KIF20A KMO LAMB1 LAMC1 LANCL1 LBR LEPR LIG1 LMO2 LMO4 LRP4 LTA4H MAD2L1
MAGEA3 MAGEA6 MARCKSL1 MCM6 MCTP2 MDFIC MPHOSPH9 MSMO1 MYRIP NCAPD3 NEK2 NETO2 NFIB NIPSNAP2 NOTCH2 NR2F1 NRGN NTS NUCKS1 NUP37 NUSAP1 OLFM1 PAK1 PBX1 PCCA
PIP4K2B PLAT PLK1 POLE2 PPA2 PRAME PRC1 PRF1 PRIM1 PRKCA PRKCB PRKD3 PRPF4 PRPS2 PRRC2B PSIP1 PTCH1 PTK2 PTTG1 PURA QPCT RACGAP1 RAD23B RERE RFC5
RMI1 RPA1 RPA3 RPS4Y1 RPS5 RPS6KC1 RSAD1 RXRA SCD SCML1 SELENOF SELENOP SELL SEPHS1 SERPINA1 SERPINE2 SET SKAP2 SKP2 SLC15A2 SLC25A15 SLC25A37 SLC27A2 SLC2A4RG SLC37A4
SLC3A1 SLC47A1 SLC4A1 SLC6A8 SLCO4C1 SMARCA1 SNX10 SORD SORL1 SPARC SPINT2 SSX2IP ST3GAL5 ST3GAL6 STAT3 STMN1 SUB1 TAPBP TBL1X TDP1 TFPI TGM2 THYN1 TMEM158 TMEM38B
TMT1A TMX1 TNC TNS3 TOP2A TPX2 TRMT5 TSEN34 TSPAN4 TSPAN5 TYRP1 UBE2C UBE2S UNC119B UNG VCAM1 WWOX XPO7 ZMYM3 ZNF226 ZNF266 ZNF45

Down-regulated or lower (238):
ACKR3, ACTA1, ACTC1, ADAM10, ADH1B, AFF4, AHNAK2, AK1, AKAP12, AKAP9, AKR1C1, AKR1C2, ALAS1, AMOTL2, AP1S1, ARL14, ASNS, ASS1, ATF3, ATG101, AUTS2, AZGP1, BEX4, BHLHE41, BIK,
BMP2, BTG1, CA2, CAP2, CCN2, CCN5, CD55, CDKN1A, CEBPB, CFB, CFD, CHAC1, CHI3L1, CIAO2B, CKM, CLDN7, CLIC5, CLTB, CLU, COL14A1, COL16A1, COMP, COX7A1, CRABP2, CRYAB,
CSRP2, CTSZ, DCN, DDIT3, DDR2, DDX21, DEPP1, DNAJB2, DNAJC2, DOCK9, DSP, ECM1, EFNA1, EFNB2, EGR1, EGR2, EIF3A, EIF5, ELL2, ELOVL4, EML1, EMP1, FABP4, FHL1, FHL2,
FILIP1L, FIS1, FLRT3, FOLR1, FSTL3, G0S2, GADD45A, GAPDH, GAREM1, GCNT3, GPRC5A, GREM1, GSN, GULP1, HBEGF, HK2, HLA-DQA1, HMOX1, HSPA1A, HSPA6, HSPB1, HSPB8, ID3, IER5, IFI27,
IFIT1, IFRD1, IGFBP6, INHBA, ISG15, JMJD6, JUNB, KIAA0930, KLF2, KLF5, KLF6, KLHL41, KLK10, KLK5, KRT23, KRT81, LAMB3, LCN2, LGALS4, LIF, LOX, LPL, MAFF, MAP1LC3B, MATN2,
METRN, MFAP5, MID1IP1, MVP, MX1, MYC, MYL1, MYL2, MYO1B, MYOF, MYOZ2, NFATC3, NFKBIA, NPIPB3, NR4A1, NR4A2, NUPR1, ORMDL2, OSR2, PAN2, PBX3, PDE4DIP, PDGFRL, PEG10, PHLDA3,
PIEZO2, PLA2G2A, PLEKHM1, PLK2, PMAIP1, POLD4, POLR2J, PPP1R15A, PRSS23, PRSS8, PSMC2, PTPRE, PYCARD, RABAC1, RGCC, RGS16, RHBDF1, RHOBTB3, RHOD, RNASE1, RND3, RRAGC, RRS1, RTN2, RYBP,
S100A14, S100P, SAMD9, SCARB2, SCG5, SCGB1D2, SCGB2A1, SCGB2A2, SEMA3B, SEMA3C, SERPINA5, SERPINB2, SERPINB5, SFRP4, SGCE, SLC12A2, SLC35D1, SLC38A1, SLC7A11, SLN, SLPI, SMAD7, SMURF1, SNAI2, SPINK1,
SPINT1, SSBP2, SST, STC2, STMN2, TAGLN, TENT5A, TFF2, THBS1, THBS4, TIMP2, TIMP3, TIPARP, TMBIM1, TNFRSF12A, TNNC1, TNNC2, TNNI1, TNNT1, TSC22D2, TTN, TUBA4A, TUFT1, TWIST1, TXNL1,
VPS4B, WASL, WDR7, WSB1, ZCCHC2, ZDHHC11, ZFP36, ZFPM2, ZIC1, ZKSCAN1, ZNF394, ZNF423, ZNHIT1

Gene list: RFTN2
